Organism: Homo sapiens
Source: Enrichr library LINCS L1000 Chem Pert
Set type: genes differentially expressed after treatment with a drug or compound
Resource: https://clue.io/

Up-regulated or higher (127):
- BHLHE41 (basic helix-loop-helix family member e41)
- SCCPDH (saccharopine dehydrogenase (putative))
- RIPK2 (receptor interacting serine/threonine kinase 2)
- DDAH1 (dimethylarginine dimethylaminohydrolase 1)
- PABPC4 (poly(A) binding protein cytoplasmic 4)
- ZNF277 (zinc finger protein 277)
- DEPTOR (DEP domain containing MTOR interacting protein)
- LRPPRC (leucine rich pentatricopeptide repeat containing)
- DCN (decorin)
- PIGB (phosphatidylinositol glycan anchor biosynthesis class B)
- XIST (X inactive specific transcript)
- TOMM20 (translocase of outer mitochondrial membrane 20)
- FNBP1 (formin binding protein 1)
- CAPN3 (calpain 3)
- MAFF (MAF bZIP transcription factor F)
- ADGRE5 (adhesion G protein-coupled receptor E5)
- R3HDM2 (R3H domain containing 2)
- SLC16A6 (solute carrier family 16 member 6)
- PNKP (polynucleotide kinase 3'-phosphatase)
- NIPSNAP1 (nipsnap homolog 1)
- CD55 (CD55 molecule (Cromer blood group))
- ITPR3 (inositol 1,4,5-trisphosphate receptor type 3)
- TST (thiosulfate sulfurtransferase)
- IGKV4-1 (immunoglobulin kappa variable 4-1)
- PEG3 (paternally expressed 3)
- DARS1 (aspartyl-tRNA synthetase 1)
- FOXN3 (forkhead box N3)
- GATAD1 (GATA zinc finger domain containing 1)
- IGBP1 (immunoglobulin binding protein 1)
- AHNAK (AHNAK nucleoprotein)
- TCEAL4 (transcription elongation factor A like 4)
- LAMB3 (laminin subunit beta 3)
- EIF3D (eukaryotic translation initiation factor 3 subunit D)
- IRS1 (insulin receptor substrate 1)
- POPDC3 (popeye domain cAMP effector 3)
- PLSCR3 (phospholipid scramblase 3)
- PTN (pleiotrophin)
- LPAR1 (lysophosphatidic acid receptor 1)
- PEG10 (paternally expressed 10)
- SPG11 (SPG11 vesicle trafficking associated, spatacsin)
- PLAT (plasminogen activator, tissue type)
- ETV1 (ETS variant transcription factor 1)
- CDC50B (cell division cycle 50 P4-ATPase accessory subunit B)
- OLFML2A (olfactomedin like 2A)
- NPDC1 (neural proliferation, differentiation and control 1)
- KCNN4 (potassium calcium-activated channel subfamily N member 4)
- CAMK2N1 (calcium/calmodulin dependent protein kinase II inhibitor 1)
- IFIT3 (interferon induced protein with tetratricopeptide repeats 3)
- MACF1 (microtubule actin crosslinking factor 1)
- TSPAN8 (tetraspanin 8)
- ADD3 (adducin 3)
- PAMR1 (peptidase domain containing associated with muscle regeneration 1)
- MAP2K5 (mitogen-activated protein kinase kinase 5)
- STEAP3 (STEAP3 metalloreductase)
- CD44 (CD44 molecule (IN blood group))
- CCL13 (C-C motif chemokine ligand 13)
- MSLN (mesothelin)
- PDLIM1 (PDZ and LIM domain 1)
- LGR5 (leucine rich repeat containing G protein-coupled receptor 5)
- PHLDA2 (pleckstrin homology like domain family A member 2)
- STX1A (syntaxin 1A)
- PTX3 (pentraxin 3)
- MAN2C1 (mannosidase alpha class 2C member 1)
- WDR13 (WD repeat domain 13)
- AREG (amphiregulin)
- MANSC1 (MANSC domain containing 1)
- HNMT (histamine N-methyltransferase)
- GSE1 (Gse1 coiled-coil protein)
- CHI3L1 (chitinase 3 like 1)
- NT5E (5'-nucleotidase ecto)
- SYNE3 (spectrin repeat containing nuclear envelope family member 3)
- BEX3 (brain expressed X-linked 3)
- BIRC3 (baculoviral IAP repeat containing 3)
- FOXG1 (forkhead box G1)
- SNHG32 (small nucleolar RNA host gene 32)
- HLA-E (major histocompatibility complex, class I, E)
- TSPAN4 (tetraspanin 4)
- LETMD1 (LETM1 domain containing 1)
- EEF1A2 (eukaryotic translation elongation factor 1 alpha 2)
- ACTA2 (actin alpha 2, smooth muscle)
- VCAN (versican)
- LONP2 (lon peptidase 2, peroxisomal)
- DUSP6 (dual specificity phosphatase 6)
- ETS2 (ETS proto-oncogene 2, transcription factor)
- MUC5B (mucin 5B, oligomeric mucus/gel-forming)
- AGTPBP1 (ATP/GTP binding carboxypeptidase 1)
- GREB1 (growth regulating estrogen receptor binding 1)
- RGS20 (regulator of G protein signaling 20)
- NET1 (neuroepithelial cell transforming 1)
- GAS6 (growth arrest specific 6)
- KRT19 (keratin 19)
- DDX21 (DExD-box helicase 21)
- RPL36 (ribosomal protein L36)
- GALE (UDP-galactose-4-epimerase)
- NR1H2 (nuclear receptor subfamily 1 group H member 2)
- MOAP1 (modulator of apoptosis 1)
- MYO5C (myosin VC)
- NADSYN1 (NAD synthetase 1)
- ASS1 (argininosuccinate synthase 1)
- RPL22 (ribosomal protein L22)
- TPM1 (tropomyosin 1)
- EYA2 (EYA transcriptional coactivator and phosphatase 2)
- ATP5MC2 (ATP synthase membrane subunit c locus 2)
- MGLL (monoglyceride lipase)
- SPRY2 (sprouty RTK signaling antagonist 2)
- PLAU (plasminogen activator, urokinase)
- IMPDH2 (inosine monophosphate dehydrogenase 2)
- GOLGA8B (golgin A8 family member B)
- CRELD2 (CRELD disulfide isomerase 2)
- SQSTM1 (sequestosome 1)
- SSPN (sarcospan)
- PDCD4 (programmed cell death 4)
- GSDME (gasdermin E)
- ALDH5A1 (aldehyde dehydrogenase 5 family member A1)
- HMGA2 (high mobility group AT-hook 2)
- OGT (O-linked N-acetylglucosamine (GlcNAc) transferase)
- SATB2 (SATB homeobox 2)
- LOC100272216
- EIF4B (eukaryotic translation initiation factor 4B)
- WDR45 (WD repeat domain 45)
- LHFPL6 (LHFPL tetraspan subfamily member 6)
- GOLGA8A (golgin A8 family member A)
- EEF1D (eukaryotic translation elongation factor 1 delta)
- CRISP3 (cysteine rich secretory protein 3)
- RHOV (ras homolog family member V)
- BEX1 (brain expressed X-linked 1)
- LGALS3 (galectin 3)

Down-regulated or lower (83):
- ACTR2 (actin related protein 2)
- ADI1 (acireductone dioxygenase 1)
- AKR1C1 (aldo-keto reductase family 1 member C1)
- AKR1C2 (aldo-keto reductase family 1 member C2)
- AKR1C3 (aldo-keto reductase family 1 member C3)
- ALDH3A1 (aldehyde dehydrogenase 3 family member A1)
- ALDOC (aldolase, fructose-bisphosphate C)
- BIRC5 (baculoviral IAP repeat containing 5)
- BST2 (bone marrow stromal cell antigen 2)
- CCND3 (cyclin D3)
- CD320 (CD320 molecule)
- CD36 (CD36 molecule (CD36 blood group))
- CDC25A (cell division cycle 25A)
- CKS2 (CDC28 protein kinase regulatory subunit 2)
- CRYAB (crystallin alpha B)
- CSTA (cystatin A)
- CTSC (cathepsin C)
- CXCL5 (C-X-C motif chemokine ligand 5)
- CXCL6 (C-X-C motif chemokine ligand 6)
- DDIT4 (DNA damage inducible transcript 4)
- DSE (dermatan sulfate epimerase)
- ELAVL1 (ELAV like RNA binding protein 1)
- ENO1 (enolase 1)
- EPHA3 (EPH receptor A3)
- ETF1 (eukaryotic translation termination factor 1)
- GALNT14 (polypeptide N-acetylgalactosaminyltransferase 14)
- GCLM (glutamate-cysteine ligase modifier subunit)
- GRWD1 (glutamate rich WD repeat containing 1)
- HAT1 (histone acetyltransferase 1)
- HSPA14 (heat shock protein family A (Hsp70) member 14)
- HSPA1A (heat shock protein family A (Hsp70) member 1A)
- HSPH1 (heat shock protein family H (Hsp110) member 1)
- IGFBP2 (insulin like growth factor binding protein 2)
- ITGAE (integrin subunit alpha E)
- KIF20A (kinesin family member 20A)
- KPNA2 (karyopherin subunit alpha 2)
- LMO4 (LIM domain only 4)
- LOXL2 (lysyl oxidase like 2)
- LPAR6 (lysophosphatidic acid receptor 6)
- LSM1 (LSM1 homolog, mRNA degradation associated)
- LTB (lymphotoxin beta)
- LTF (lactotransferrin)
- LYZ (lysozyme)
- ME1 (malic enzyme 1)
- MLLT11 (MLLT11 transcription factor 7 cofactor)
- NAT1 (N-acetyltransferase 1)
- NR2F2 (nuclear receptor subfamily 2 group F member 2)
- NT5DC2 (5'-nucleotidase domain containing 2)
- PCNA (proliferating cell nuclear antigen)
- PDHX (pyruvate dehydrogenase complex component X)
- PFKFB3 (6-phosphofructo-2-kinase/fructose-2,6-biphosphatase 3)
- PGAM1 (phosphoglycerate mutase 1)
- PGD (phosphogluconate dehydrogenase)
- PHACTR2 (phosphatase and actin regulator 2)
- PHGDH (phosphoglycerate dehydrogenase)
- PLOD2 (procollagen-lysine,2-oxoglutarate 5-dioxygenase 2)
- PMM2 (phosphomannomutase 2)
- PPP1R3C (protein phosphatase 1 regulatory subunit 3C)
- PRR15L (proline rich 15 like)
- PSMD11 (proteasome 26S subunit, non-ATPase 11)
- RAD23B (RAD23 nucleotide excision repair protein B)
- RARRES1 (retinoic acid receptor responder 1)
- RHOB (ras homolog family member B)
- RPS6KA1 (ribosomal protein S6 kinase A1)
- S100A8 (S100 calcium binding protein A8)
- S100A9 (S100 calcium binding protein A9)
- SEPHS1 (selenophosphate synthetase 1)
- SERPINB2 (serpin family B member 2)
- SLC16A1 (solute carrier family 16 member 1)
- SNRPB (small nuclear ribonucleoprotein polypeptides B and B1)
- SNRPG (small nuclear ribonucleoprotein polypeptide G)
- SOSTDC1 (sclerostin domain containing 1)
- SRGN (serglycin)
- TCTN1 (tectonic family member 1)
- TIGAR (TP53 induced glycolysis regulatory phosphatase)
- TMEM70 (transmembrane protein 70)
- TNFAIP8 (TNF alpha induced protein 8)
- TSPAN13 (tetraspanin 13)
- TUBG1 (tubulin gamma 1)
- TYMS (thymidylate synthetase)
- UCHL1 (ubiquitin C-terminal hydrolase L1)
- VCAM1 (vascular cell adhesion molecule 1)
- VDAC1 (voltage dependent anion channel 1)

Gene set: LJP007 A375 24H-INK-128-0.12
